# Sulfatinib_LS 180

Organism: Homo sapiens
Source: Harmonizome dataset Tahoe Therapeutics Tahoe 100M Perturbation Atlas
Set type: drug perturbation
Association: gene-drug perturbation associations by differential expression of gene following drug perturbation
Measurement: gene expression by RNA-seq

Sulfatinib perturbation in LS 180 cell line (Tahoe Therapeutics)

Increased expression (100):
HSPA5 HSP90B1 MDM2 TXNIP FAM13A TNFRSF10B FAT1 AGAP1 AHNAK MED13L ANKRD11 PPP2R2A LMO7 GOLGA4 GFPT1 PRELID2 CCNY PGK1 FNDC3B ZFAND3 ERO1A ESYT2 HSP90AB1 P4HA1 RBM39
ITGA6 GRB10 CALR MBNL2 ZNF292 EREG WAC DSCAM RNF145 KDM3A COPA OGA CANX PUM2 GBE1 MYO5B RAB1A ENO1 KMT2E NPM1 UBA6 PARD3 FHIP1A DSPP EHF
KRT8 WDR45B DHX15 JMJD1C RAB3GAP1 SEC31A H1-0 LDHA RREB1 EPS8 HELZ FNBP1L CNOT1 P4HB EEF1A1 CTNNA1 SPTBN1 TTC3 KDM6A CTBP2 CEMIP2 TM9SF3 TFG YWHAZ BTBD9
LRRC1 KDM2A SRRM2 PIGR APBB2 USP3 PDIA6 PPARG MCTP2 EZR TRIO NDRG1 ADD3 ETS2 PDIA4 SUCO IARS1 MACF1 GARS1 HDLBP ADAM17 ARHGAP32 CLTC DYRK1A ARHGAP26

Decreased expression (100):
GAPDH TMSB10 RPLP1 CD55 VCL MYO1E TPT1 RPL35A TNS4 RPS19 RPS6 RPL23 RPLP2 EGR1 RPL12 RPS12 LAMA4 LOC102724023 RPS8 NALF1 RPS23 RPL34 RPL9 RPS13 NPSR1
RPLP0 RPS25 FTL RPL5 PDLIM5 ACTG1 RPS27A RPL36 RPL31 SLC12A2 RPS24 S100A6 HMGA1 CADPS PTPRG RPS29 MT2A RPL37A PHLDA1 ONECUT3 RPL19 RPL28 RPS14 S100A9 RPS27
RPS10 RPL37 UQCRB RPS11 RPL26 IGFL2 RPL35 SOX9 RPL32 RPL11 AREG RPL18 CALM1 NCEH1 RPL7A ERGIC1 RPS21 B4GALNT3 MT1E PPP3CA RPS15 RPL8 S100P RPL17-C18orf32 RPS3
PFN1 RPS20 POTEF RPL27A RPL36A RPS5 IER3 LURAP1L RPL27 RAB10 S100A10 NOSTRIN GPHN BPTF SLC25A5 RPL36AL ASTN2 TNFRSF21 MYL12B PERP UQCRQ VDAC1 UBA52 ZBTB20 COX5A
